BRD-A11678676_-666_MCF7_6.0_h_10.0_um
Homo sapiens, Harmonizome dataset LINCS L1000 CMAP Signatures of Differentially Expressed Genes for Small Molecules

Set type: small molecule perturbation
Association: gene-small molecule associations by differential expression of gene following small molecule perturbation
Measurement: gene expression by L1000 assay

Increased expression (52):
- 1060P11.3
- AQP3 (aquaporin 3 (Gill blood group))
- BASP1 (brain abundant membrane attached signal protein 1)
- BNIP3L (BCL2 interacting protein 3 like)
- BTG1 (BTG anti-proliferation factor 1)
- CCNG2 (cyclin G2)
- CD44 (CD44 molecule (IN blood group))
- CDK19 (cyclin dependent kinase 19)
- CDKN1B (cyclin dependent kinase inhibitor 1B)
- COXFA4L2 (cytochrome c oxidase hypoxia associated subunit FA4L2)
- DDIT4 (DNA damage inducible transcript 4)
- DNAJC12 (DnaJ heat shock protein family (Hsp40) member C12)
- ERBB3 (erb-b2 receptor tyrosine kinase 3)
- FAM117A (family with sequence similarity 117 member A)
- FOXO4 (forkhead box O4)
- GAA (alpha glucosidase)
- GDF15 (growth differentiation factor 15)
- GNA15 (G protein subunit alpha 15)
- GRN (granulin precursor)
- H1-10 (H1.10 linker histone)
- H2AC6 (H2A clustered histone 6)
- H2BC5 (H2B clustered histone 5)
- HBP1 (HMG-box transcription factor 1)
- ID2 (inhibitor of DNA binding 2)
- IFITM1 (interferon induced transmembrane protein 1)
- INSIG1 (insulin induced gene 1)
- IRX5 (iroquois homeobox 5)
- KLHDC2 (kelch domain containing 2)
- MBNL2 (muscleblind like splicing regulator 2)
- MINDY1 (MINDY lysine 48 deubiquitinase 1)
- MXI1 (MAX interactor 1, dimerization protein)
- N4BP2L1 (NEDD4 binding protein 2 like 1)
- NCOA2 (nuclear receptor coactivator 2)
- NRIP1 (nuclear receptor interacting protein 1)
- OXR1 (oxidation resistance 1)
- PDZK1IP1 (PDZK1 interacting protein 1)
- RAP1GAP (RAP1 GTPase activating protein)
- RB1CC1 (RB1 inducible coiled-coil 1)
- RIN2 (Ras and Rab interactor 2)
- RNF167 (ring finger protein 167)
- SELENOP (selenoprotein P)
- SERINC3 (serine incorporator 3)
- SNHG32 (small nucleolar RNA host gene 32)
- TM4SF1 (transmembrane 4 L six family member 1)
- TMT1A (thiol methyltransferase 1A)
- TNNT1 (troponin T1, slow skeletal type)
- TSC22D3 (TSC22 domain family member 3)
- TXNIP (thioredoxin interacting protein)
- UCP2 (uncoupling protein 2)
- WIPI1 (WD repeat domain, phosphoinositide interacting 1)
- WLS (Wnt ligand secretion mediator)
- ZMYND8 (zinc finger MYND-type containing 8)

Decreased expression (23):
AKAP12, ANPEP, CDC25A, CDK2AP1, DLK1, DNM1L, DPYSL3, EIF5A, EMP1, GABPB1, GNAS, GRWD1, HOMER2, KRT7, LDHB, MAGEA3, ME2, NT5DC2, PFKP, PHLDA1, PRAME, PTGDS, RRP12
